Gene set: GSE181959_1_v_2_dextran_mouse
Species: Mus musculus (genes given as human orthologs)
Database: Harmonizome dataset RummaGEO Drug Perturbation Signatures
Description: colon strain c57bl/6 control age post natal day 42 vs colon strain c57bl/6 dss age post natal day 42 (RummaGEO, )
Study: GSE181959
Link: https://rummageo.com/term-search?q=GSE181959
Set type: drug perturbation
Association: gene-drug perturbation associations by differential expression of gene following drug perturbation
Measurement: gene expression by RNA-seq

Increased expression (1257):
KIF1A, GBGT1, CELF4, FBXO44, HS3ST5, GPR61, IGSF11, GRIA2, SLC20A2, HTR3A, MGP, RBMS3, ANKS6, SLC39A13, SELP, CPEB1, SIRAL2, DENND6B, LGI4, P3H3, EDIL3, ASTN1, KCNH1, NECAB1, OTUD7B,
TNNT3, SNAP25, NHS, GPRASP2, SNX32, ACKR4, MAP2, CRTAC1, ALK, SCG2, PLIN4, MMD2, PHF20L1, UBE2O, CHRDL2, PCLO, CALB1, PAK3, ARMCX1, CACNA1C, ANTXR1, MACROH2A2, EPN2, ZCCHC18, THSD7B,
CFAP69, RHPN1, SARM1, MLLT11, SCN11A, SMARCA1, P4HA3, TMEM196, SNRNP70, BEAN1, CPT1C, GALNT16, FTCD, CYSRT1, CHRNB4, KLHL29, VAT1L, TMEM35A, FAM169A, SPATA6, TSHZ2, EPHA10, PRRT2, SEC31B, ADGRB3,
KCNT1, TTC9B, ACSL6, KIF26B, ZCCHC24, ZSWIM8, VEZT, AJAP1, CPLANE1, GGTA1, NLGN2, GRIK4, TMOD1, HOXB2, TAC1, SNPH, FHOD3, GRB10, DNAAF4, RBFOX1, MAGEE1, ARL8A, UNC13A, CNTFR, SV2C,
TLX2, TFR2, MYEF2, NPY2R, COL4A2, SLC45A1, PRICKLE1, RSPH9, USP11, IQSEC3, PLEKHG2, GNB3, MAPK8, PRRT1, TMEM59L, SLC4A3, PEG10, CADPS, TTC9, FBLL1, CHODL, ZNRF1, DPYSL4, SEPTIN3, MAP3K12,
GRK3, SGIP1, RHOJ, KCND1, EBF4, KLHL1, ENG, TMEM38B, PGR, SPRED3, SPOCK1, KCTD15, AP1S2, NAV3, S1PR3, SDK2, DEPDC7, PNISR, ADGRA1, ZCCHC12, NR2F1, RYR3, BBS1, NPAS4, SPOCK2,
SLC10A4, CCL27, LRRTM3, RNF169, VAMP1, IL4, PTBP2, LDB2, CTNND2, DLX2, NSG1, VIPR2, TPBGL, SEZ6L, CACNA1G, ARHGEF40, COPZ2, SLC38A4, DLGAP3, MEGF8, EID2, NYAP2, C1QL1, STMN3, USP29,
ASIC4, FAM110D, SLC6A15, ARMCX4, CUL7, TANC2, TTBK2, ATF5, GPR162, ZEB1, RND2, PKD2, HTR3B, PPP1R12C, ADD2, PIEZO2, ADORA1, CCNL1, AP3M2, IL6, SNAP47, CSMD3, IER5L, ZKSCAN2, NUMBL,
AGGF1, SPOCK3, ABCC5, LHFPL4, AP1M1, IFFO1, AP3B2, MBD5, CPNE4, ZSCAN26, DNER, ST18, TDRP, HOXA4, HTR2B, NNAT, TMEM132B, GNAL, HLX, CACNA1A, HOXB3, RPL3L, NCDN, CEP120, TMEM198,
RBMXL2, NDRG4, TBKBP1, CAMK2A, ITGA7, PCSK1N, SCOC, L3MBTL4, GPR156, ATP2B2, TGFB1I1, TUBA1A, TLE2, SUSD4, DLGAP1, MAPK4, TLE6, KCNQ4, CCKBR, WDR35, RASGEF1C, FLOT2, CADM4, GLRB, RASSF8,
LTK, SFXN4, CRTC2, NRIP3, ATE1, ANKRD45, SEZ6L2, PCED1B, SGCB, IP6K1, CNGA3, CNTN1, MORN4, RTN1, PKMYT1, OGFRL1, GAREM2, SYT2, RABEP1, ADGRD1, ARTN, RET, CHST8, NAV1, IQCN,
ENTPD2, FBXL16, DRC4, TSGA13, SEMA4F, RBFOX3, ASS1, TUBA8, GNG8, ARAP3, ZFP28, CXXC5, ZDHHC22, KSR2, TOM1L2, CCDC136, NCAM2, DHDH, ATP11A, SCG3, NCKAP5L, ADAMTSL5, MAPK8IP1, USHBP1, MAB21L1,
TPD52L1, TAFA2, EIF5A2, SLC18A1, CLDN11, NCAM1, CACNA1E, LRRC4B, ABLIM2, PCNX4, SLC26A6, GRIK2, BRINP3, PDE4C, ADCY4, B3GALNT1, CDS2, ALKAL2, SOX2, COLGALT2, HSPB1, ELAVL3, NFATC4, GRM4, DAAM2,
CDH12, PLP1, IVL, TMPRSS15, DNAI7, SYP, NGFR, NPTX2, RASL10B, PLA1A, ADAMTS1, TEAD1, CAMTA1, FGFR1, WBP1L, HS3ST2, CCP110, SRARP, SLC18A2, ULK1, PCSK2, PHACTR3, DYSF, TNNC1, VSTM2L,
GPR22, SCN8A, CHN1, ZNF423, OXCT2, GPRIN1, BRINP1, GRIA4, PSD2, PKD1, CYGB, FAM171B, SRGAP3, GRIN1, CDKL2, TMEM150C, SYT4, KCTD8, OXTR, ATCAY, TAFA1, SLC5A7, CREBBP, GNAO1, FOXF1,
CADM1, TUBB4A, ETV3L, LRP11, NRXN1, SNCG, OGDHL, REEP1, DGKB, MAP7D2, NSG2, PRUNE2, ZNF532, MPRIP, SLC7A14, SMTNL2, JAKMIP2, UCP1, PDZRN3, NALF1, PFN2, IFT81, TBCEL, TMPRSS5, NRTN,
ATP9B, TCEA2, B3GAT2, TMEFF2, H1-10, KCNB2, LRRTM1, FAM43A, SPHKAP, INA, MAP6, PLD2, RASIP1, INHBB, DNAH1, HSPA2, GFAP, LRRTM4, HMX2, OLFML3, CARMIL2, MAB21L2, HAND1, POU4F1, ELAVL4,
GDAP1L1, AMPH, CACNG7, CTNNA2, SYT6, OTUD7A, GPRASP1, CMTM5, DSCAM, ADAM11, NRXN3, ATG9B, NAB2, LHX6, SH2D3C, ATP8B3, ZNF25, ACTL6B, TMEM255A, ETV1, BRSK2, SCN3B, TMEM130, CNTNAP2, TSPYL4,
G6PC1, S100PBP, SLC7A3, CPLX1, PCDHA6, SPMIP6, PTGIR, COL27A1, CCDC92B, SNAP91, FRRS1L, AGTPBP1, FEZ1, OBSCN, GGT5, GRP, HOXA5, LSAMP, ANK2, NEURL1, PDE1C, KNDC1, DPYSL5, FGL2, CACNB1,
ZNF346, SPIRE1, RYR2, PLOD2, HDX, SHC2, GLIS2, SLC26A4, PHF1, ADAM22, PDE10A, ARHGEF18, ENPP1, NCS1, CRHR1, JPH3, NTNG1, PCBP4, CRISPLD2, MDGA2, TMEM86B, FGF13, SLC39A6, SCN9A, CLCN7,
CSPG5, DDHD2, MPP2, MYH6, SOX10, KCNG4, NMNAT2, KCNA6, PRLH, TMEM200A, CDC42BPA, PELI3, SLC24A2, RNF112, ITGBL1, PPFIA2, HEY2, B4GALT2, NDN, MSI1, FBXW7, SLIT2, CSF2, NBEA, KCNJ12,
KIT, PCDH10, KCNC2, FAM219A, MDFI, CLSTN2, CELSR3, ZNF804A, CFAP57, HCN1, PTPN20, MAP1B, LRRC4C, TUBB3, CEND1, NXPH3, BRSK1, CCDC8, MAPK10, EPHA5, DISP2, LDOC1, RTL5, POU6F1, TRIB2,
KCNT2, ANKRD6, NTM, SOBP, ABCA5, RBP1, SRRM4, MAPK8IP2, ZSCAN18, ZMYND11, KCNN3, FOLH1, AGBL4, LAMA5, FZD3, ADGRL1, C8orf48, LRP1B, CNRIP1, ARHGAP23, RHBDL3, STK32C, FBXO10, CCDC9B, WFS1,
GABRB3, PROKR1, TMEM202, SPRY1, STX1A, SCRT1, ZNF641, RALGPS1, FAM163A, SVOP, LRRN3, IL19, PHYHIP, TCAF1, C8B, STK32A, MEST, MRAS, DUSP1, PLEKHM3, KCND2, RGS7, KLC1, MPPED2, PTPDC1,
GPR37L1, MTCL3, PHF24, COLQ, KIAA1614, GRIK3, SRCIN1, ANKS1B, CST6, COL25A1, RTL9, TANC1, TRIO, MAP1A, SLCO4C1, TRIM9, DMXL2, SCRG1, SYNGAP1, MAN2A2, GRIA3, GALR1, SYT9, MROH7, NRSN2,
STXBP5, COL16A1, GJD3, CRMP1, SYT16, CCBE1, RGL3, SLC35D3, CCDC85A, MPDZ, DACT1, FBXO2, PDE8A, PORCN, CBARP, PARP8, PRSS22, KIFC2, FLYWCH1, KCNIP4, NRXN2, SYDE1, ANKRD34A, DNM3, KCNQ3,
MAP3K8, ATP2A2, ARHGAP44, DMKN, SLC4A8, SYNGR1, ALDH1A3, OSCP1, KIAA0408, SHANK1, STMN4, OMG, IGF2, NAP1L3, CHRD, HDAC7, SCN5A, LOC728392, CHADL, COLEC12, KCNIP1, RBPMS, ASPNAT, WASF1, RIMS3,
THBS3, KIAA1549, SCN2A, TAGLN3, ELAPOR2, SLC12A4, CCDC83, EML5, CREG2, KCTD18, FMN2, CACNB4, SEMA7A, SLITRK1, ERC2, ART4, MAFG, ZC2HC1C, GPR179, PLCZ1, UNC13C, COL4A4, KCNB1, SIMC1, CEBPD,
CCDC184, TNC, DSCAML1, GFRA1, STX1B, PRKAR1B, CNKSR2, EFR3B, DOCK3, MANEAL, FAM184A, MAPK12, LRFN5, SHC4, TNNI3, HDC, CEP85L, USP13, SLC35G2, DTX3, LMTK1, VPS37D, NRSN1, PLPPR2, GPR173,
SLC26A11, SIK1, DUSP26, MAMSTR, TRIM3, SPACA6, PRPF40B, KCNAB1, CYP46A1, BIK, NTRK3, ABI2, ZNF354C, LTBP3, GNG13, SPNS2, ANGPTL1, BEND6, MAPT, OLFM2, TSPYL2, DKK3, KCNC1, COL9A2, NALF2,
SYT17, HMGN3, UNC80, INPP5F, SLC8A2, NELL1, RNF217, ABCC8, LGI1, ENTPD3, MINDY4, RXFP3, ASIC2, ZNF205, RPRM, CBLN2, SCGB3A1, CA11, IFRD1, RGS11, CDKN1C, PTH1R, TRPC1, KCNQ5, OBSL1,
NOS1, PGBD5, SLC22A17, ITGA2B, MEIS1, FGF14, PCSK1, SLC16A2, RAB2B, ARVCF, PHOX2B, ELAVL2, FSTL5, ST8SIA3, TTC7B, INAFM2, EID2B, CLCN6, NAP1L2, HMCN2, PCDHA10, SERPINI1, CERS1, SRPK2, PCYT1B,
ISLR, INSYN2B, FBXO7, KIF5A, CALB2, GRM8, SYNPR, CUX2, LY6H, ZFAND2A, PITPNC1, NALCN, ENPEP, CNGB1, PHACTR1, PLA2R1, RBMS1, PTX3, IQCJ, PLEKHS1, ACHE, SV2A, AZIN2, MYT1L, LIMCH1,
MFAP2, CLSTN3, FBXO16, RUFY2, ENO2, NLGN3, VWA3A, TLCD3B, PLEKHG4, MEIS3, TMEM169, TMEM179, GRM7, LRFN2, PHF21A, TEX35, CDH19, RIPOR1, HSPB8, CFAP54, TDRD6, ANKS1A, PTPRS, ATL1, SS18L1,
IMPACT, RASGEF1A, COL11A1, SPATA19, VWA7, ANAPC2, HSF4, LHFPL5, CACNB2, GNG4, HOXD3, ISM1, KCNE4, APOLD1, DOCK6, DMWD, DZANK1, PI15, CNIH2, DZIP1L, RILPL1, PPP4R4, CHST15, RBM11, DIXDC1,
TRIP6, DBN1, MED13L, CADM3, SLITRK5, DOC2B, ERICH3, LRRN2, LRP3, QRICH2, BRD3OS, DRP2, PRKCE, PPP1R15A, ST6GAL2, MBLAC2, TSPOAP1, CELF3, WDR47, PENK, GABARAPL1, SPTBN4, GRIA1, EFNA5, FXYD7,
STXBP1, CACNB3, SLC36A4, ST6GALNAC5, SYNGR3, FNDC10, MAPK11, FST, DIRAS1, ASPHD2, MINAR2, TMEM150A, SYT14, STMN2, PRPH, UNC79, GNG3, NPR2, CARMIL3, GPR50, MBOAT2, UNC5D, SRRM3, HOXB5, CHL1,
AGAP2, VWA5B1, ZWINT, GPM6B, MXRA8, CTHRC1, OPRL1, OSMR, ATP1B2, WNT11, GJC3, NXF1, RGMA, VSTM2B, PDZD4, DNAJC6, CAMK2N2, TWIST1, RAB36, EPDR1, PITX3, IL33, CD200, KCNK9, PHLDA3,
PDYN, PPM1L, ZFHX4, NBL1, KCNJ8, UGGT2, DDX25, TTC12, ZC4H2, NECAB2, APBA2, FRMPD4, JPH4, SLC18A3, GAP43, VSNL1, RAB3C, GALNT13, SLC5A5, GNAZ, PDXP, PIRT, SYN1, HIP1, PLD5,
PPP2R3A, VAMP2, SERPINE2, PLAGL1, PLXNB3, TMOD2, TMX4, MVB12B, MTCL1, SCN7A, SYT5, ARHGAP6, SEMA6C, CLIP3, TRPC3, SLC1A7, PANX2, B3GALT1, TMEM8B, RAB34, PRTN3, DCC, TAFA5, MAPK8IP3, LRRC24,
KCNK2, TRO, TMEM145, COL20A1, GOLGA7B, TULP3, TCEAL5, OLFM1, ADCYAP1R1, FOXD3, ITGA5, SULT4A1, BEX2, RHOBTB3, ADAMTS5, WASF3, BMP1, FAIM2, CHI3L1, SMARCD3, DYNC1I1, ZNF436, TTYH1, HPCAL4, DLGAP4,
FBXL2, NRG3, THEM6, PCNX1, DPP6, SHANK3, ZNF202, CACNA1B, TMEM240, SEMA4C, STX16, C8orf90, CSGALNACT1, P4HTM, MAPK7, CYTH3, CLASP2, CLEC2L, AK1, RNF215, NFIL3, PROX1, FAM43B, LRRTM2, SYT11,
SHROOM1, CACNA2D1, FAM171A2, KCNJ3, PREPL, RASGRF2, SEZ6, ASPHD1, PPP2R2B, CDK5R1, GDI1, JAZF1, RALYL, KRABD3, IER3, NRBP2, ITIH3, PLPPR4, ICA1L, PPP2R5B, CLGN, ADGRB2, SORCS1, PDGFRB, PHYHIPL,
RIT2, CHRNA3, TMEM158, PPP2R2C, INHA, LINGO2, TLK2, CAMK2G, TECTB, ADAMTS9, FAM78B, NPTXR, KRT222, HAND2, EFCAB3, MRC2, CACNA1D, NINL, NFASC, VEGFA, NOL3, LRTM2, CCDC92, LZTR1, HMGCLL1,
GPC3, PODXL2, PRKCQ, CHRM4, CDH2, GGT7, SCN3A, CIMAP1D, PNRC1, ZFTA, AKAP12, MROH5, KIF5C, CSTPP1, FRMPD1, AJM1, METRN, CUL9, HDGFL3, GAD1, OCRL, TOX2, FAM131B, DLX3, SMOC1,
GPR137C, CREBRF, PNMA8B, TMIE, EYA1, ENAH, UCHL1, SAMD14, EEF1A2, LDHB, NEDD4L, NDST4, HABP4, GALNT17, ELOVL4, RAB6B, RESP18, ZER1, GABBR1, KLHDC8B, PHYHD1, KLF2, MEIS2, NAPB, ADGRG6,
PTPRN, BMP3, PHOX2A, RNF207, BMERB1, PCDHB15, SPRN, GPSM1, ZDHHC1, REEP2, EMILIN3, CASKIN1, CTPS1, S100A5, PPP6R2, LMTK3, GRID2, RIMKLA, EGFL7, WNT9A, ASB1, MAGI2, APBA1, EHD3, SLC25A27,
GRIK5, TRPC4, SYT1, GDAP1, GOLM2, RASGRP4, CATSPER3, KLC2, ABCC9, GABRB1, SPEG, PPFIBP1, SCG5, PLSCR3, CORO2B, RORA, SLC2A3, CALN1, AHI1, DNM1, HAP1, THBS1, JAKMIP3, CELF6, ASAP3,
TBX6, RAB3A, SRSF12, GABRG2, PLEKHB1, CDK5R2, CHRNB2, CACNA1H, CLVS1, DCLK1, PLAG1, RUFY3, SLC29A4, NEK7, MAP9, KCNQ2, C18orf54, POU3F3, AKAP3, TEAD3, COL5A3, PCBP3, USP35, PCDH15, DOK6,
CHD5, GSG1L, ZFR2, SBK3, CEBPB, AMIGO2, CUEDC1, RECK, JAG2, GARNL3, IFITM5, DMTN, ACOX2, PLXNB1, PARVB, TMEM63C, CFAP410, MICU3, NAP1L5, NTRK2, NGB, PLPPR5, TMEM184C, CXXC4, DLG4,
CLIP4, MGAT5B, PNMA8C, ACTR3B, FLOT1, PACRG, ATP6V1G2

Decreased expression (1207):
CAMK1D, OPA1, SEPHS2, KEAP1, PPP4R2, CPN2, HSP90AB1, SLC35B2, DCPS, ATOH1, USP4, PABIR2, TMEM135, BTBD1, CACYBP, TSEN34, RETSAT, PRCP, RAD51, NEUROG3, PBK, YIPF1, TSPAN13, PANK1, COG5,
CCT4, RANBP1, CALR, LGALS2, EYA3, RHOU, RPS27A, GIPC1, ITGA6, STT3B, MAP3K4, TVP23B, NQO2, AURKA, NUSAP1, AFG3L2, CBFB, LIG1, EIF3M, ITGAE, DNPEP, TMEM165, DYM, CYB561D2, OTC,
PTCD2, EFL1, HARS1, RANGAP1, PBDC1, NDUFB5, TNNI1, ZNF518A, FDPS, KIF11, DHFR, RPL3, G3BP1, MYB, EARS2, VCP, GFUS, DPH2, COX7A1, LMNA, EIF3L, POLQ, MCM6, DDX11, DARS2,
TMEM208, PLBD1, SLC25A15, CDC123, PIGX, RAD23A, SRSF3, HPSE, C1QC, TP53I11, CNTROB, ALDH1L1, WNT4, HIF1AN, SLC4A1AP, SKA3, MTMR4, PHB1, GLB1, SH2D4A, FOXA3, CBLL1, EBP, ACO1, AIG1,
PDILT, MCMBP, TYMS, NDUFS1, UNC50, TUBG1, RNASEH2C, AACS, CDC6, PRDX1, RFWD3, RTCB, PSMD3, HNRNPA2B1, GET3, DCK, CENPF, REG4, ATPAF2, TMCO4, NANS, XTBD1, CFB, SKIC8, PCBD2,
PCBP1, DENND4C, IDH1, PLAAT3, TFG, HAUS8, THOC3, STOML2, UCP2, CENPW, NFU1, EFCAB14, HSPBP1, TDG, TXNL1, APEX1, MYDGF, NME3, LCMT2, CD320, ACSS2, RPS26, TMEM254, MCM2, CABCOCO1,
ANPEP, BIRC5, MRPL15, SWAP70, UQCC6, SDR42E1, HNRNPM, SMPD3, ZNF213, SAMM50, PKP1, KLB, CASD1, RAD21, DLD, FXYD4, SLC44A3, FEN1, FIGNL1, M6PR, LMNB1, ANKRD22, AS3MT, STT3A, HNRNPA0,
FYRD1, PRKCSH, SLC6A4, COASY, CCAR2, EIF2S3, CLNS1A, TIMMDC1, GRHL3, ACOT7, LPCAT2, ABHD14B, USP39, PSME3, FTSJ1, RPF1, PIGS, DNAJB13, RAB1A, TOMM40, TIMM50, SNRPG, EED, DTYMK, UNC93B1,
SNX25, CRIP1, MRPL19, IPPK, FADS2, ST6GAL1, ARHGAP5, BUB1B, TLCD4, CCNA2, SLC44A1, TMEM63A, FRAT2, MRPL16, PRPF40A, SRSF2, CEP83, SLC31A1, DYNLT5, MIPEP, AGA, SLC5A1, PRM1, CCDC32, TUBGCP4,
LRRC19, SNU13, EIF4A1, UBXN10, NMD3, FAR1, GCK, TNFSF10, STARD3, TMOD3, PANK3, TMUB1, ITPA, EIF4H, PPIL1, MDH1, GFM1, RFC3, PDHA1, PEX7, CCT5, PEPD, RNF115, FBH1, NUDT5,
EPSTI1, GTF2H4, PRKCH, DHRS7, TACO1, STEAP1, PDZD7, AKAP1, CELA1, TDP1, PRDX3, EMC6, TIMCC, HSPA9, IHH, INTS5, SF3B2, PMVK, CDCA5, WTAP, BARX2, SERPINA9, C1QA, PARP11, ERG28,
LRRC17, COPS7A, EIF2S1, SRPK1, CHCHD1, CHID1, NR2F6, B3GNT5, RPN1, LAP3, KPNB1, HNRNPAB, PRDM14, DLAT, ZBTB2, UCHL3, TRMT112, BCL2L13, MRPL46, SNRPB, TINAG, SNRNP40, EIF3B, ABCB7, WBP2NL,
SERF1B, GATB, CYP51A1, PUS1, TTK, MAGT1, AP3B1, MCM3, ETV4, RAD54B, HHIP, NELFA, INTS9, AIFM1, TXNDC12, PTMA, CASP14, DNAH8, MRPL40, MRPS22, ST13, UBAC2, DNAAF10, MAD2L1, YTHDF2,
TIMM8A, DRAM2, COXFA4, EIF2B4, NXT1, CMA1, BARD1, AIF1, COA5, GDI2, TCF19, MRPS34, SOX21, DR1, CERKL, DUSP19, PURA, HUNK, ACAD9, MTX2, CRNKL1, CENPS, PRPF38A, NFATC3, NASP,
SASS6, PELI1, CDC50B, HMGN5, EHF, SLC39A5, DPP3, SNX9, RPE, PMPCA, EXO5, NXPE2, CACHD1, GPD1L, COPS4, CYP39A1, SPCS2, PPM1G, TMEM97, SDHA, HEBP2, KIF22, NRM, CISD2, RRM2,
ENO3, OVOL2, MRPS31, KMT5A, KTI12, HNRNPF, GEMIN4, VWA2, SPAG5, SPG7, TBC1D32, COPS6, HNRNPK, SOX9, MRPS14, COTL1, CLN6, SOWAHC, SELENOH, GRPEL1, ILF2, DNAJC5B, CHTF18, IBA57, ATP5F1B,
WLS, ASH2L, CSTF2, APEH, NFYC, RPS9, RPA2, EEF1A1, UQCRC2, CBR3, CCNB1, TPPP, STRAP, GJB3, CKS2, H3C1, MOCS3, CDC25B, UBA1, PDXDC1, IFI30, CLPX, MRPL22, SARNP, ETFDH,
NARS2, RNPEP, GMPPB, INSL5, MDH2, RBM17, DFFA, INCENP, SCML4, KCNE3, NINJ2, STK39, TM7SF2, TCP1, SAE1, GTF2H3, LONRF3, NDRG3, METAP1, SLAMF7, RANGRF, MIS18A, CRELD2, ADAM15, PCLAF,
COPS3, TAP1, NXPE4, H3-3A, MICOS13, RAB38, CPSF2, CLEC14A, JAKMIP1, TMTC4, DNAJA3, TM9SF4, PLP2, AK3, TPX2, CENPH, TMEM126A, ATG5, HSPA14, MIS18BP1, OVCA2, IRAG2, MLEC, IRF8, SPEF1,
FAM120A, POLDIP3, NUDCD2, MRPS30, SLC30A5, TIMM17B, SLC8B1, HSPE1, PLA2G3, GJB1, RRM1, GALNT7, ARHGAP11A, SLBP, API5, MCM4, CTH, PRELID2, KCNK5, PSMB2, PSMB8, PIGQ, DDOST, LGR4, AIMP2,
HMGA1, CLPTM1, ADH1C, NDUFA9, PDIA6, MELK, MRPL9, PIGG, PGGT1B, PPIB, MPZL1, PABPC4, PAPSS1, DDC, RBBP7, C1QTNF3, A1CF, DCLRE1B, TTC38, HMMR, PARP9, RACK1, DNAJA2, ALDH2, PDIA3,
TUFM, PLCH1, UHRF1, RDH11, NUBP1, SMC2, MAEA, S100A16, ATL2, FXN, CDCA7, IDH3G, CLPTM1L, PSMA1, SEC13, GRK6, MMS22L, SNRNP25, HASPIN, MYL6B, AHCY, SNRPF, PLK4, FKBP4, PTPRK,
RAD54L, PPIA, NDUFV1, GTSE1, PGM3, RBM12, SYCN, B3GALT6, MRPL39, OGFOD3, EIF5A, FAM107B, PPA1, CDC20, SRSF1, RARS2, MRPS24, AGPAT5, ERLIN1, TWF2, RAD51D, PRIM1, VPS36, ANP32B, HES6,
SET, TMEM182, AP2B1, JARID2, MRPL50, KIF18A, CDCA4, SEC11C, SOCS4, AKR1B1, UQCRC1, GPHRA, PLIN3, CCDC71, BRI3BP, PSMD8, CNPY2, SERBP1, FGFBP1, CDK1, PMPCB, CDC42SE2, TARS1, IKBKG, SEC11A,
ENOX2, GPATCH4, PDE7A, PSMB9, LZTS3, COPB2, SF3A3, DNAJC22, NCAPH, SDHD, RBM44, PKD2L1, HSPA8, ZNF280B, CDC45, TKT, NPM3, PAWR, UTP20, ATAD2, GSR, NEUROD2, RPA3, TUSC1, POLR2D,
RAB3D, XBP1, WDR45B, GMFB, SSNA1, SYPL1, RPRD1B, IMP4, HSP90B1, EXOSC6, CAPSL, GALK2, GTF3A, RPS3, MRPL44, SHTN1, ECHDC1, SPC24, ERAP1, DAPK2, SCAMP1, PRDX4, MACC1, RPLP0, ATP8A2,
FARSB, UTP11, MRPS16, SLC25A35, LARP1B, RPL41, DPY30, ACSL5, ADCK2, CLDN15, CTSH, RIMS4, FBXO5, H2AX, FRRS1, OSBPL2, DTHD1, LBR, CDCA7L, CDC25C, DCAF13, COG6, CEP20, MTCH1, STAT1,
TKTL1, NFS1, ZNF768, SLC15A4, RRP7A, SCFD1, CLDN2, TOP2A, BET1, LETM1, TEX30, ACER1, SKA1, UFSP2, PON3, RPL8, EIF3I, SEC61A1, E2F3, IRF6, DTX3L, HMBS, NUDT21, UBE2C, MVK,
FRAT1, NUDT19, PSMB4, KNTC1, SAMD13, ORC6, CPM, RBM14, KARS1, PAK1IP1, NOX1, AURKB, NUP37, MEAK7, TPP2, CDCA3, WAPL, LST1, STK17B, CKAP2L, ESRRG, TMED7, CLDN14, AP1B1, PSMA7,
TLCD3A, EIF3D, COPZ1, LMOD3, SLC35A3, MYBL2, TFDP1, MED18, PIGF, AHCYL1, RIOX2, CHML, KIF18B, AGPAT1, PRC1, BCL11B, TNFRSF17, C4orf46, ZNF48, OXNAD1, OLA1, C15orf40, TAF11, MID1IP1, B3GNT7,
RPS19, ECHS1, GOLPH3L, CIP2A, BEST2, BTAF1, SPRYD4, KLF5, TFAM, FAM114A1, PIMREG, DEPTOR, ANLN, TARDBP, MAOA, PDP2, PABPC1, SNX4, HOPX, UBQLN4, HADH, MOGS, SSR1, TMEM70, KDELR1,
MRPL36, SH3BP5L, PTGR1, CXCL9, WRN, FOXN2, PRCC, TRMT5, BPNT1, RACGAP1, KNSTRN, NOL7, STEAP3, ATP5PB, KLHL27, UBA3, HOXB13, EXOG, SAMHD1, SLC37A2, SINHCAF, SNX5, UBE2K, KIF15, STARD4,
DGLUCY, ORMDL2, PTCH1, DNA2, DTL, KCNN4, GALM, JAGN1, BFSP1, FAM241B, TMED2, MCCC1, ACSL3, EZH2, GLOD4, STARD7, SLC25A11, SMARCA5, ITIH5, C2CD4A, WBP11, OOSP1, ARHGEF38, EEF1G, FUT8,
MRM2, TM2D3, ZDHHC6, CCT2, AADAC, GATAD1, PDAP1, DENR, SRP68, ZNF800, CALHM6, BLOC1S6, CCL28, MRPS23, RPL7L1, OCLN, PLA2G2F, SLC33A1, RPS15A, MTA2, ACTL6A, PRR11, PNP, SNX14, PSMC2,
NSL1, GFM2, LMAN2, PC, EIF4A3, SRPX2, TAF7, UNC119, COQ9, FOXA2, SMARCB1, TES, SLU7, VDAC1, CDC26, RPS4X, CENPK, ST3GAL6, AXIN2, ABCE1, PAFAH2, KPNA2, PLRG1, NCCRP1, GCAT,
AGTRAP, NAA10, EPPK1, BABAM1, HNRNPC, ALDH1B1, STMN1, NDC1, DNTTIP2, PDIA4, XPNPEP1, TRAF4, CEP55, MRPL45, GPRC5D, RFC4, VTCN1, C11orf97, RETREG3, ADAMTS15, TNFSF13, PTBP1, TMEM192, ITCH, PHGDH,
LCLAT1, PEBP1, CCDC43, CENPA, POLR1C, ISCA1, DNAAF2, PPP2CB, FOSB, LY6E, RPL36AL, SCPEP1, ATIC, DAD1, RPIA, MTDH, EXOSC3, EIF4EBP2, MTFP1, PCNA, BUB3, NUBP2, COP1, UHRF2, SND1,
PSMG4, PPP1CA, NHP2, LOC728743, SPDL1, DHCR7, PTGES2, EIF5B, ATP6AP2, MAPKAPK3, HMGB2, MRPL12, KYAT1, POC1B, SMARCD2, CCR10, NDC80, MAN1B1, NPC2, FMC1, RNF213, ATP5F1A, SLC35A4, RPL9, TOP1,
THAP4, GJB2, DERL1, AMMECR1, GGT6, TSFM, IMMT, NANP, PSMG1, SLC35A2, TMED9, SELENOS, NCAPH2, TRAPPC13, ARHGAP18, PROCR, FBXL14, UBA2, GALNT4, EDC3, RPL32, CENPL, PIP5K1B, UNG, TMEM167A,
STIP1, HPS6, CLSPN, CCDC34, JOSD1, FBL, NOP58, ANKRD34C, VDR, TMED6, CHCHD3, CLIC6, BDH1, CYB5B, TMPO, ALG8, NARS1, CCT6A, RUVBL2, IMPA2, PYCR3, MBLAC1, NSDHL, PSMA5, PHB2,
TMEM147, MRPS2, GANAB, ACSM3, HNRNPUL2, STRBP, NDUFS8, EEF2, JPT2, SSU72, HSPD1, GATM, ITLN1, DNAJC9, NIFK, DCBLD1, FADD, METTL13, COMMD10, UBE2T, FARS2, CHDH, MYC, MKI67, MZB1,
TIMM22, NIF3L1, ACO2, ATG101, H6PD, OXGR1, NT5C, HEXB, L2HGDH, CYC1, LAMTOR2, HDGF, NONO, ARFGEF1, TRAIP, MPLKIP, ACAT1, PNPLA1, ELL3, SGO1, NCF2, NCBP1, CDCA2, CKAP4, PSMD14,
HELLS, IDH3A, PSMB7, ACP3, CKMT1B, YME1L1, DDIAS, LAG3, INTS11, KHDRBS1, KRTCAP2, C1orf74, GCA, TLE4, SNW1, ZNF282, RCC1, DEPDC1, TTC9C, LARP4, RASEF, COPB1, SNRPA1, GRAMD4, TBC1D13,
PCCB, PCTP, WDR55, NUDT16L1, CCNJL, RIPK4, FAM185A, FAM110A, TXNDC5, ABAT, IBTK, P4HB, COX7A2L, FOXL1, GUCA1A, TGM3, PIK3C3, TFIP11, DCTPP1, SLC39A7, DUT, EEF1B2, HOOK1, SLAMF8, CACNA1S,
IGFN1, CCT3, GMCL1, ITGA11, CHAF1A, DBF4, USF3, BUB1, ANXA11, DDX39A, PDZK1, HLA-DMA, PCCA, RHBG, TEN1, CHEK1, SLPI, SNIP1, KIF2C, CTSE, P2RY6, COX10, LRRC47, RPS3A, GAR1,
MPZL2, CDC37, TRIM2, MAP2K6, BMP5, RPN2, ADIPOR2, EIF2B5, CCNB2, GJB5, FUT4, PRKAR2A, NR3C2, SCFD2, E2F8, MRPL21, GFPT1, MRTO4, TRPM6, MINPP1, SUCLG1, DAZL, RPS21, MGAM, NIPSNAP2,
PSME4, SGMS2, SSBP3, JCHAIN, ALYREF, C2orf72, NECTIN3, RPL4, YIPF6, YIF1A, GFER, SYTL1, ERP44, POLR3K, HAT1, MPV17L2, MKKS, DEPDC1B, FH, STIM1, LARP7, NUCKS1, TAPBPL, SLC71A2, SCIN,
SHISA2, YARS1, GPAA1, RPLP2, MECR, G6PD, SHLD3, ZKSCAN1, CENPM, LSR, POC1A, SP3, MCAT, SSR2, IREB2, HEXA, DLGAP5, MRPL49, RB1, TM2D2, ELOVL7, PSMC3, TGFBRAP1, SFPQ, SLC34A2,
ASDURF, NRARP, CSRP2, C1QBP, GPBP1, CPPED1, HPDL
